# GSE169571 3 V 4 DEXAMETHASONE MOUSE

Organism: Mus musculus
Source: Enrichr library RummaGEO DrugPerturbations 2025
Set type: genes differentially expressed after treatment with a drug or compound
Resource: https://rummageo.com/

Up-regulated or higher (1171):
6430548M08Rik, A4galt, Abca5, Abcb7, Abcc5, Abcc8, Abcd3, Abcg2, Abhd15, Abhd2, Ablim1, Abr, Abra, Ace, Acer2, Ache, Ackr3, Acot9, Acsl1, Acss3, Actb, Actn2, Actr1b, Acvrl1, Adam15,
Adamts12, Adamts14, Adamts15, Adamts20, Adamts3, Adamts9, Adamtsl2, Adarb1, Adck1, Adcy5, Adcy6, Adgrg1, Adgrg2, Adgrg6, Adgrl4, Adipor2, Adm, Adora2b, Adpgk, Adprs, Adrb2, Aff1, Afg1l, Afg3l2, Agap2,
Agfg2, Agps, Agt, Ahcyl1, Ahdc1, Ahnak, Ak3, Alas1, Alg10, Alkal2, Ammecr1l, Ampd3, Anapc16, Angptl4, Ankrd13a, Ankrd2, Ankrd23, Ankrd33b, Ankrd9, Anks1, Ano5, Anxa11, Ap2a1, Ap2a2, Ap4m1,
Apbb3, Aph1b, Apoh, Apold1, App, Appbp2, Aqp11, Arfgef2, Arhgap25, Arhgap26, Arhgap27, Arhgap42, Arhgef26, Arhgef3, Arhgef37, Arl4a, Arl4d, Armc2, Armcx3, Armh4, Asph, Atad1, Tat, Atf3, Atosa,
Atosb, Atp10a, Atp11a, Atp1a1, Atp1b2, Atp2b3, Atp6v0e2, Atp6v1b2, Atp7b, Atp8a1, Auh, B3gat2, B4galt1, B4galt4, Baiap2, Banp, Bbs1, Bcat1, Bcl2l1, Bcl2l13, Blmh, Bltp3b, Bmper, Bnip3, Brip1,
Brwd1, Btbd8, Btg2, C2cd4c, Ca4, Ca9, Cab39, Calu, Camk2d, Camsap2, Camta1, Canx, Cap2, Capn2, Capn3, Carhsp1, Carmil1, Cast, Castor1, Cbl, Cblb, Ccdc141, Ccdc28b, Ccdc57, Ccdc71l,
Ccdc88a, Ccdc92, Ccn2, Ccnl1, Ccny, Cct3, Cct5, Cct6a, Cd164, Cd28, Cdc37l1, Cdc42, Cdc5l, Cdh11, Cdh3, Cdhr3, Cdk17, Cdk5rap1, Cdkal1, Cdkn1a, Cebpd, Cers6, Cfap100, Cfap74, Cfi,
Chd9, Chka, Chn2, Chodl, Chordc1, Chrd, Chrm4, Chrnb1, Chst15, Chst3, Chsy3, Cibar2, Cimap1d, Cimap3, Ckap4, Clec4e, Clic4, Clic5, Clic6, Clvs1, Cmtm1, Cmtm8, Cnih4, Cnksr3, Cnn3,
Cnnm4, Cnot6, Cnrip1, Cntn3, Cog5, Col19a1, Col4a1, Col4a2, Col5a2, Coq5, Coro2a, Coro2b, Cpe, Cpne2, Cpne5, Creb3l2, Crem, Crlf1, Csad, Csde1, Cse1l, Csnk2a1, Csrnp1, Ctdspl, Ctif,
Ctnnd1, Ctsf, Cttnbp2nl, Cul5, Cyb561, Cyfip1, Cyp1b1, CYP4F22, Cyria, Cytip, Cyth3, Cytl1, Cyyr1, D5Ertd579e, Daam2, Dab2ip, Dapk1, Dars1, Dcaf6, Dcaf7, Dcbld2, Dclre1b, Dctn4, Dcun1d3, Ddit4,
Dennd3, Depp1, Dgka, Dgkh, Diaph1, Dip2b, Dip2c, Dmxl2, Dnaja1, Dnaja4, Dnajb4, Dnajc11, Dnajc7, Dnm1l, Doc2b, Dock9, Dok5, Dok7, Dop1a, Dpep1, Dpf3, Dpysl5, Dtna, Dusp16, Dusp18,
Dzip3, E2f2, Eci2, Ecpas, Edn1, Egf, Egfr, Egln2, Egr2, Eif2ak4, Eif4b, Eif4e3, Ell2, Emc1, Enah, Enc1, Entrep1, Epdr1, Ephb1, Eps8l2, Ercc1, Ercc5, Erfe, Errfi1, Esr1,
Esyt2, Etnk1, Eva1c, Exoc3, Exoc4, Exoc6b, Faap100, Fam107a, Fam110b, Fam117b, Fam133b, Fam163b, Fam168b, Fam219b, Fam89a, Farp2, Fas, Fbh1, Fbxo28, Fbxo7, Fbxw8, Fer1l5, Fgf1, Fgf12, Fgf6,
Fgfr2, Fgfr3, Fgl2, Fhip1a, Fhip2a, Fhod1, Fitm2, Fkbp14, Fkbp5, Fnbp1l, Fndc3b, Fnip2, Fosl2, Foxf1, Foxo1, Foxo3, Frat1, Frat2, Frmd4a, Frmd4b, Fry, Fscn2, Fsd1l, Fst, Fxr1,
Fyb2, Fzd5, G3bp1, Gabarapl1, Gadd45b, Gadd45g, Galnt10, Galnt11, Galnt18, Galr1, Gapvd1, Garre1, Gcc2, Gcnt1, Gdi2, Ggt5, Ggta1, Gldc, Glmn, Glul, Gmnn, Gmps, Gna14, Gngt2, Gnl3l,
Got1, Got1l1, Gpat4, Gpatch2l, Gper1, Gpld1, Gpr146, Gpr157, Gpr17, Gpr3, Gpr31, Gprc5a, Gpt2, Gramd1b, Gramd2a, Grb10, Grb2, Greb1, Greb1l, Gria3, Grin1, Grk2, Gtf2a1, Gtf3c3, H6pd,
Hapln2, Hbegf, Hdac4, Hdc, Hectd1, Hecw2, Helz2, Heph, Herc2, Hhatl, Hif1an, Hif3a, Higd1b, Hip1r, Hipk1, Hivep2, Hmgcs2, Hnrnpa3, Hnrnpc, Hoga1, Hp, Hpgd, Hrh1, Hsp90aa1, Hsp90b1,
Hspa1l, Hspa2, Hspa4l, Hspa5, Hspa8, Htr4, Ica1l, Ice1, Icosl, Idh3a, Idh3b, Ido1, Ier5, Ifngr1, Ift122, Igdcc3, Igdcc4, Igf2r, Il15ra, Il1r1, Il1rl1, Il1rl2, Il4ra, Il6ra, Impdh2,
Inf2, Insr, Ip6k2, Ip6k3, Ipo9, Irak2, Irak3, Irf2bp2, Irgq, Ism1, Itga10, Itga3, Itga9, Itgav, Itgb1bp2, Itgb6, Itm2a, Itpk1, Itpr2, Itpripl1, Jak1, Jaml, Jazf1, Jcad, Jmjd1c,
Jup, Kank1, Katnal2, Kbtbd11, Kcna5, Kcnab3, Kcnc1, Kcnd3, Kcng2, Kcng3, Kcnj12, Kcnk1, Kcnk2, Kcnma1, Kcnt1, Kcnt2, Kcnv2, Kdelr2, Kdm4a, Kdsr, KIAA0040, Kif11, Klf15, Klhdc1, Klhdc2,
Klhdc3, Klhdc7a, Klhl2, Klhl21, Klhl23, Klhl24, Klhl30, Klhl40, Klhl41, Klhl7, Klrg2, Kpna1, Krt18, Krt222, Lama3, Lamc1, Lamc2, Lamc3, Lancl3, Layn, Lcn2, Ldb3, Lifr, Limk2, Lims2,
Lman1, Lman1l, Lman2l, Lmbr1, Lmbrd1, Lmbrd2, Lmf1, Lmo7, Lnpk, Lnx1, Lnx2, Lox, Lpin1, Lpin2, Lrch1, Lrfn5, Lrig1, Lrp2bp, Lrp5, Lrp6, Lrrc52, Lrrc58, Lrrc8b, Lrrc8c, Lrrtm3,
Lsm11, Ltn1, Lvrn, Lyrm1, Lyve1, M1ap, Mad2l1bp, Mafb, Maff, Mafk, Magt1, Mall, Man2a1, Map2k3, Map3k2, Map3k20, Map3k5, Map3k6, Gck, Map4k2, Map7d2, Mapk1, Mapk6, Mapre2, Marchf6, Marchf8,
Mark3, Mast2, Mau2, Mbnl2, Mcc, Mcf2l, Mdfic, Me3, Med13l, Med26, Megf10, Mertk, Mesd, Mfn1, Mfsd2a, Mgat4a, Mical2, Mical3, Micu1, Micu3, Mid2, Mideas, Midn, Mindy2, Mipep,
Mkln1, Mlec, Mlph, Mme, Mocs1, Mospd2, Mpdz, Mpg, Mpi, Mpzl1, Mrap, Mras, Mroh6, Mrs2, Mrtfb, Ms4a4a, Ms4a8a, Msi2, Mtmr1, Mtmr10, Mtmr2, Mtnr1b, Mtr, Mxd4, Mybph,
Myh11, Myo18a, Myo1a, Myo1b, Myo1c, Myo1h, Myom2, Myot, Myoz3, Myzap, Mzb1, Nacc2, Nampt, Nanos1, Napa, Napepld, Natd1, Nbas, Nbr1, Ncoa4, Ncoa5, Ndrg1, Ndrg3, Nebl, Nedd4l,
Nek10, Net1, Neu2, Nf1, Nfil3, Nfkbia, Nhlrc2, Nhsl2, Niban1, Niban2, Nin, Nipal3, Noct, Notch1, Notch4, Npas2, Npc1, Nptx1, Npy1r, Npy4r, Nr4a1, Nr4a3, Nt5e, Nucb2, Nucks1,
Nudcd3, Nup210, Obsl1, Olfml3, Opa1, Or51g1, Or51s1, Orai2, Osbpl11, Osbpl1a, Osbpl9, Otub1, Otud1, Oxct1, Oxnad1, Oxr1, P2ry1, P4ha1, P4ha2, Pacsin2, Pak1ip1, Palld, Pank1, Pank4, Pappa, Pag1,
Papss2, Parvb, Patl2, Pawr, Paxip1, Pccb, Pcdh20, Pcnt, Pcsk1, Pcsk5, Pcyt1b, Pde10a, Pde1a, Pde3a, Pde4d, Pde7a, Pdia6, Pdk1, Pdk4, Pdlim4, Pdp2, Pdpk1, Pdxk, Peli1, Perm1,
Pfkfb4, Pfkp, Pgam2, Pgap3, Pgm1, Pgm3, Phc2, Phtf2, Phyhd1, Pi15, Pi4k2a, Pi4k2b, Pias1, Pid1, Piezo1, Piga, Pigk, Pik3c2a, Pik3ca, Pilra, Pim3, Pkdrej, Pkp4, Plce1, Plcl1,
Pld1, Plekha1, Plekha2, Plekhg1, Plin4, Plin5, Plod1, Plod2, Plp2, Plpp6, Plxna2, Pmaip1, Pmel, Pmvk, Pnkd, Pnmt, Pnpla7, Rbp7, Pop1, Ppara, Ppard, Ppfibp1, Ppid, Ppm1b, Ppm1l,
Ppm1n, Ppp1r13b, Ppp1r3c, Ppp2ca, Ppp2r2a, Ppp2r2d, Ppp3r1, Pptc7, Prdm1, Prdm12, Preb, Prex2, Prickle3, Prkaa2, Prkag2, Prkca, Prmt9, Prom1, Proser2, Prr5, Prr5l, Prrg3, Prss23, Psd3, Psmd1,
Ptgds, Pgf, Ptgfrn, Ptpn1, Ptpn11, Ptpn2, Ptpn9, Ptprf, Ptprj, Ptprr, Pttg1ip, Ptx3, Rab21, Rab30, Rad21, Ramp3, Rapgef2, Rapgef4, Rapgef5, Rasal2, Rasd1, Rasgef1b, Rasgrp2, Rbfox3, Rbm14,
Rbm20, Rbm38, Rbm39, Rcan1, Rdx, Reep3, Rell1, Rep15, Resf1, Rest, Retreg1, Rfx1, Rfx3, Rgcc, Rgs2, Rhbdf1, Rhob, Rhoj, Ric3, Rin2, Rin3, Rnase10, Rnf115, Rnf125, Zfp36,
Rnf144b, Rnf169, Rnf20, Rnf222, Rnft1, Ror1, Rorb, Rpa1, Rpgr, Rpgrip1, Rpl3l, Rpn1, Rprml, Rps6ka2, Rps6kc1, Rsph4a, Rtcb, Rtl5, Rtn3, Rubcnl, S100a10, Cabp1, S100pbp, S1pr1, Sack1f,
Sacs, Samhd1, Sar1a, Sash1, Sbf2, Sbk3, Scamp2, Scarb2, Scn2b, Scn7a, Scrn3, Sdc4, Sec24a, Sec24d, Sec31b, Sel1l3, Sema3c, Sema3e, Sema4c, Sema4d, Sema5a, Sema6b, Sla, Serinc1, Serpine1,
Sesn1, Sesn3, Sestd1, Setdb2, Aig1, Sf3b1, Sfpq, Sfxn3, Sgcb, Sgcd, Sgcg, Sgk3, Sgms1, Sh2b2, Sh2b3, Sh2d3c, Sh2d6, Sh3bp4, Sh3pxd2b, Shisal2a, SIAH1, Sik1, Sipa1l1, Sipa1l2, Skic3,
Slc10a6, Slc12a5, Slc16a9, Slc1a1, Slc22a23, Slc22a5, Slc23a3, Slc25a12, Slc25a25, Slc25a32, Slc25a33, Slc29a1, Slc30a2, Slc35a4, Slc35e4, Slc39a14, Slc3a2, Slc41a2, Slc45a3, Slc49a4, Slc4a4, Slc4a7, Slc52a3, Slc5a3, Slc6a1,
Slc6a4, Slc7a1, Slc7a5, Slc7a6, Slc7a8, Slc9a1, Slc9a2, Slc9a3, Slc9b2, Slit2, Smad5, Smcr8, Smim13, Smim3, Smlr1, Smyd3, Snap23, Snrk, Snta1, Snx1, Snx6, Socs7, Sod2, Sorbs3, Sorl1,
Sowaha, Sox17, Sox4, Sox9, Spag5, Spag9, SPATA31F1, Spata31f3, Spata33, Spata6, Sphk1, Sphkap, Spire1, Spmip11, Spock2, Spon1, Spred1, Spsb1, Sptan1, Sptbn1, Sra1, Srgap2, Srgap3, Srl, Srsf10,
Srxn1, Ssr3, St6galnac2, St7, St8sia6, Stat3, Stc1, Stc2, Stim1, Stk24, Stk32a, Stk32c, Ston1, Ston2, Strn3, Stx7, Sucla2, Sulf1, Sult1a1, Susd1, Susd6, Sv2c, Sybu, Syde2, Synj2,
Sypl1, Syt2, Sytl1, Tacc1, Tacc2, Taf7, Tagap, Tamalin, Tanc1, Taok1, Tax1bp1, Tbc1d22a, Tbl1xr1, Tcaim, Tceal5, Tceal7, Tcf23, Tcim, Tcp11l2, Tecpr2, Tecrl, Tes, Tet2, Tfcp2l1, Tgfbr3,
Tgm2, Thbs1, Tiam2, Ticam1, Tigit, Timm44, Tinagl1, Tiparp, Tirap, Tk2, Tle4, Tlr4, Tlr5, Tlr6, Tm6sf1, Tm9sf2, Tmc7, Tmcc3, Tmed10, Tmed5, Tmem109, Tmem117, Tmem178, Tmem252, Tmem33,
Tmem37, Tmem50a, Tmem87b, Tmpo, Tmtc1, Tmx4, Tnfaip8l1, Tnrc18, Tns3, Tom1l2, Tor3a, TP63, Tpp2, Tprn, Tpst2, Trappc9, Trib1, Trim2, Trim26, Trim29, Trim35, Trim63, Trim72, Trip11, Trip12,
Trmo, Trp53inp1, Trpc4ap, Tsc22d3, Tspan14, Tspan5, Tspan9, Ttc21a, Ttc21b, Ttc4, Ttc7b, Ttc9, Ttyh1, Tubb2a, Twsg1, Txnrd3, Ubash3a, Ube2g2, Ube2n, Ube3b, Ubiad1, Ubr2, Ubxn7, Ucn, Ucp2,
Ucp3, Ugdh, Uso1, Usp28, Usp29, Usp4, Usp54, Uvrag, Vav3, Vcan, Vcl, Vdr, Vps13a, Vstm4, Vwa3a, Vwce, Wasf2, Wbp1l, Wdfy2, Wipi1, Wsb1, Xirp1, Xirp2, Xk, Xylt1,
Yipf7, Ywhab, Ywhaz, Zbtb16, Zc3h10, Zdhhc23, Zfand5, Zfp185, Zfp410, Zfp592, Zfp641, Zfp740, Zmat3, Zmpste24, ZNF189, ZNF623, Znfx1, Zxdc, Zyg11b

Down-regulated or lower (1122):
Tbx21, Neurl3, Scnn1b, Slc50a1, Stat2, Ankrd50, Cd72, Cdc42ep1, Smim1, Metrnl, Ccdc102a, Adra2a, Plau, P2ry12, Rab32, Smim36, Abhd16a, Nphp3, Arid3a, Ptpn7, Gas1, Irf2bpl, Dchs1, Cdc42ep5, Acvr2a,
Bhlhe41, Xpr1, Ecscr, Sack1d, Tspan15, Snph, Grem2, Lxn, FTL, Mfap3l, Mmp13, Dact2, Macir, Trim21, Mymk, Kank2, Apln, Kctd11, Cimap1b, Gatad2a, Eml3, Lrtm1, Tmem164, Zfp750, Nat8l,
Tada2a, Fcmr, Ptgir, Arhgdib, Ahr, Tlcd5, Mtss2, Aplnr, Nrp1, Ccdc85b, Hrh2, Chac1, Sin3a, Adh7, Cdon, Kitl, Spata13, Slc25a31, Slc2a3, Cdc42ep3, Exoc3l2, Tmem9, Retreg2, Fam111a, Mapk7,
Unc93b1, Ccr3, Sytl2, Elavl4, Cybb, Adamts10, Tmem120a, Kif21b, Pcdhac2, Marcksl1, Glis2, Prr12, Col9a1, Kcnf1, Stard9, Hlf, Morc3, Dicer1, Klf10, Apobr, Nynrin, Ppp1r14b, Il17re, Repin1, Runx1,
Gata2, Tom1l2, Vgll4, Sncaip, Smad7, Nog, Ffar2, Polk, Sipa1, Bahd1, Oaf, Lhfpl2, Ric1, Slc6a6, Trarg1, Il12a, Vasp, Gng8, Cuedc1, Msr1, Lrp12, Eml6, Six4, Cdk2, Dyrk1b,
Lasp1, Rarres2, Hhex, Gtf3a, Scara3, Sox10, Hoxb4, Kcnab1, Fgf2, Plscr3, Cdr2l, Acvr2b, Spi1, Stk26, Ankrd34a, Ptafr, Pld5, Kdr, Zfp608, Pax7, Nckap5l, Tnnc2, Dtd2, Iffo1, Fam161a,
SLX1A, Lurap1l, Them5, Stxbp2, Zkscan4, Cldn1, Agpat2, Hrk, Bmpr1b, Ssh1, Ddit3, Ciita, Zfta, Hid1, Enpp3, Gabpb2, Igfn1, Cables2, Aldh3b1, Nek6, Cd200, Podn, Fndc10, Ptpn12, Mmp11,
Zfp287, Tma16, Fkbpl, Rab3d, Adam19, She, Gins2, Tnfrsf13b, Pwwp3a, Afdn, Pstpip1, Itga11, Zeb2, Plin1, Btd, Nxpe2, Hey1, Arhgap9, Rasa4, Pias3, Kmt2e, Mov10, Traf2, Arhgef25, Zfp219,
Plxnb2, Egfl7, Tlr2, Atxn7l2, Tgif1, Osr2, Tril, Smarcd3, Spmip4, Plekho1, Cyth4, Flt3l, Fam171b, Opn1mw, Slc25a35, Fam20a, Ube2d1, Cyp26b1, Runx1t1, Prdm16, Cdc6, Kcnj3, Relb, C1qtnf2, Cxxc5,
Zfp14, Card10, Rab11fip1, Ptger4, Faap20, Csf1, Pabir2, Ccr2, Ptpro, Pfkfb3, Pim1, Pou6f2, Tcf19, Aste1, Sox7, Snrpn, Fli1, Pik3c2b, Pik3ap1, Spred3, Mecom, Clstn3, Micall2, Neto2, Slc25a23,
Meis1, ZNF324, Sp100, Ebf2, Chek2, Hexim1, Gorab, Adamts1, Tnfaip3, Calhm5, Hic1, Mmrn2, ZNF566, Rasgrf2, Lrrc55, Tbx4, Tdrkh, Dok2, Capg, Bmp5, Kcnd1, Zfp239, Zfp36l2, Ccr7, Camkk2,
Mtmr11, Tnfrsf10b, Rcor3, Rab2a, Kif26a, Pde4b, Spaca9, Coro1a, KIAA1755, Dcaf5, Slc6a9, Adgra2, Erg, Ptgfr, Miip, Csf2rb, Myo6, Patz1, Mylip, Dtnb, Dok4, Tbc1d2b, Pcolce2, Tet3, Meox2,
Cygb, Smtnl2, Fmnl3, Rgl1, Eef2k, Anapc13, Fgf18, Lima1, Inhbb, Dact1, Lgals1, Nfkbie, Rnf145, Fut8, Tmem176b, Zbed4, Frmd7, P2ry2, Arhgap32, Myct1, C1qtnf7, Cacng5, Ubxn6, Trpm4, Zfp503,
Pola2, Lcp1, Trim13, Evi2b, Pabir1, Hexim2, Igf2bp3, Wnk3, Rap2a, Kcnj8, Hes1, Map3k11, Rap2b, Galr2, Cdc42se1, Mapk11, Cxcl16, Lrat, Prrt4, Hcar2, Tbc1d2, Mrc2, Bcl2l11, Cmpk2, Rps3a1,
Ptges, Gpr132, Dlc1, Gata3, Coro1b, Prdm8, ADH1C, Il10rb, Tex54, Nab2, Cks2, Cep55, Ltb, Calm2, Fzd7, Six1, Cd68, Slx4, Sbf1, Chst11, Igsf3, Pcdh12, Cysltr1, ZNF280B, Tnxb,
Cers4, Dach1, Lbx1, Ap3m2, Aff3, Ier5l, Map3k12, Sox18, Pex39, Marcks, Samd1, Ptch1, Prdm4, Samd9l, Tnnt2, Ralgds, Spred2, Sall4, Cep250, Psmb8, Ak2, Vwa1, Prcd, Lrfn3, Tgfbi,
Tiam1, Amigo1, Nuak1, Uba2, Nfatc4, Vangl2, Pfdn5, Pmepa1, Rpl28, Paox, C1qtnf1, Tpx2, Rtp3, Endou, Gja5, Ago1, Cd22, Kazn, Hjv, Tfe3, Bub1, Me1, Naaa, Btnl2, Phldb2,
Eno2, Rufy2, Ncf4, Celf5, Rorc, ZNF358, Egr3, Nemp2, Ptch2, Dapp1, Inpp1, Ttyh3, Psmd8, Slc66a3, Ripk2, Itpr1, Fbxo5, Stac, Rnf24, Myo1f, Tnrc18, Nap1l2, Il16, Tnfsf12, Phf7,
Ptpn6, Otub2, Irag2, Leng1, Nim1k, Pik3cg, Rnf126, Muc3a, Gprin3, Lratd2, Cd86, Ahnak2, Tnf, Cyb561d1, Tmem176a, Tle6, Parp16, Pik3r2, Ptgs2, Phc1, Stum, Bbc3, Tek, Ccdc88b, Afap1l2,
Nagk, Fdft1, Mzf1, Rgs7bp, Gadl1, Vac14, Nos2, Rps6ka6, Dipk2b, Cx3cr1, Ccdc9b, Enox2, Trim8, Lst1, Unc5b, Eva1b, Pus7l, Lsm5, Cry1, Phf23, Tspan2, Fads2, Tcirg1, Id4, Pdgfra,
Id2, Ddit4l, Bmi1, Phf21b, Palm, Ly6g6d, HLA-DMA, Timp2, Rasd2, Gas7, Ndnf, Cbx8, Kcnk7, Cd83, Sertad4, Tet1, ZNF184, Gpx3, Lrrc17, Amigo3, Xkr8, Tppp2, Lzts1, Fez1, Tmem229b, Arrdc4,
Cldn2, Anapc15, Ifnar1, RABL2B, Armc7, Pkn3, Icam2, Zbtb38, Exph5, Sema6d, Rps6ka5, Tyro3, Mapk3, Gxylt2, Fmo1, Emp3, Rem1, Lgi4, Plxnc1, Anpep, ZNF395, Arhgap30, Zbtb14, Hcn4, Cd300lb,
Rab3il1, Wnt5a, Arhgap45, Sbk2, Rarg, Fat4, Fscn1, Epor, Rgs18, Crocc, Zswim3, Fxyd1, Inka2, Adrb3, Ccr1, Gnaz, Akap5, Rev1, ZNF454, Mmd, Adgrl2, Hsd17b7, Nr2f1, Thbs2, Ss18l1,
Slc35c1, Fhl3, Cd93, Zfp647, Cnot12, Septin4, Fam131b, Ddx59, Pitpnm1, Chaf1a, Edn3, Podxl, Sall2, Csrnp2, Slc12a2, Zbtb9, Hjurp, Tnfrsf11b, Cass4, Afap1, Herc6, Cys1, Ascl1, Kirrel1, Tnfsf9,
Arhgap22, Mfng, Lfng, Pla2g7, Shfl, Otog, Fam217b, Vps72, Mex3b, Shc2, Gys2, Plcd3, Map3k1, Aif1, Arhgap28, Ampd2, Trerf1, Fbxl14, Vsir, Rnpc3, Fmnl1, Specc1, Hoxb6, Efna1, Dmtn,
Tslp, Gask1a, Fam117a, Zfp687, Tmem239, Scn2a, Plekha6, Hoxc9, Pou2f2, Cox6b2, Tifa, Crlf2, Arl4c, Tnfrsf18, Lepr, Srcin1, Pcsk4, Cd274, Ctrl, Tll1, Ppp1r3b, Il33, Pik3cd, Slc16a5, Mcub,
Insig1, St3gal4, Hoxa1, Chst1, Sms, Tmem232, Epb41l3, Asap3, Prkcg, Rdh5, Phactr1, Pld4, Cd48, Cyb5b, Gpr137b, Ccn5, G0s2, Tmem138, Klhl5, Tph1, Vamp5, Ctdsp2, Myocos, Myod1, Hk3,
Zfp3, Stard4, Stab2, Bcdin3d, ZNF7, F11r, Gstt1, B3galt4, Tead4, Cit, Lama4, Veph1, Tjp1, Mmp28, Tnfaip8l2, Rbpms2, Cd52, Zfp90, Smox, Sele, Sema6a, Cavin2, Cntnap1, Zfp518b, Ypel4,
Zfp385a, Ggt7, Lrrc25, B3galt2, Atp13a2, Icam1, Tmem88, Rpl21, Ifnar2, Samd5, Pctp, Eif4ebp2, Gli1, Rassf9, Dact3, Sntb2, Uap1l1, Ccnyl1, Lat2, Insc, Mamstr, ZNF174, Dtymk, Zfp319, Dab2,
Rnase13, Rab7b, Ptpre, Sfrp4, Ttyh2, Rcan3, FCGR1A, Vmac, Bcl3, Ankrd24, Nhs, Lrrc38, Nrarp, Stx2, Cacng7, Tnfsf10, Ssh3, Sub1, Efs, Kcmf1, Radil, Atf4, Gimap4, ZNF782, Il10ra,
Jam2, Pla2g15, Eeig1, Map4k1, Pdgfrb, Pygo2, Plekho2, Bcl6b, Adissp, Sting1, Fbxo17, Ptprc, Lrfn1, Cldn5, Pla2g4a, Ggt6, Sirpa, Nfkbid, Npepl1, Timeless, Gimap1, Dipk2a, Efcc1, Actc1, Pierce2,
Brd2, Ypel2, Mrgprf, Tmc5, Abca9, Alms1, Tmem81, Prkab1, Npnt, Alox5, Wnt4, Rln3, Pcdh18, Tnk2, Dpysl2, Ppm1j, Hcar1, Vash2, Fem1c, Nrp2, ZNF180, Myoc, P2ry6, Trem2, Tuba1b,
Fbxl19, Meox1, Bace1, Zfp467, Dennd2d, Fabp5, Tap1, Bid, Gcc1, Ushbp1, Arhgap18, Cd44, Man1a, Rab12, Clec7a, Uts2r, Zbtb7a, Arrb2, Htra3, Zfp710, Magi3, Sertad3, Slc18a1, Gdpd5, Arhgef2,
Rasgef1a, Polm, Lingo3, Phospho1, Rbpms, Vldlr, Gask1b, Mturn, Trim36, Ogt, Ccl24, Tspan4, Mtus1, Tmem79, Slc35g1, Gpr183, Clec1a, Fzd2, Rpl35, Ccdc8, Apbb2, Eng, Plekhh3, Fam171a2, Nfxl1,
Exd2, Lyl1, Aqp7, Ephb4, Rtl3, Bicdl1, Slco2b1, Rrad, Plk2, Lmo4, Plcg2, Zbtb18, N4bp3, Dock11, Elk3, Six5, Fgd2, KIAA2012, Itgax, Akt1, Casp7, Zfp316, Rnasel, Qtgal, Dll4,
Heyl, Fth1, Twist1, Cers2, Cpeb4, Ltbr, Dkk3, H1f0, Incenp, Tnfrsf9, Ddr1, Tal1, Kcna6, Tbkbp1, Asic3, Lck, Disp1, Rab36, C3ar1, Fgd1, Evi2a, Cdkn2c, Prima1, Clec14a, Map3k9,
Itpripl2, Mthfd1l, Dll1, Ccnk, Hoxc11, Nectin2, ZNF248, S1pr2, Fgf7, Kcns3, Dusp10, Ccnd2, Nupr1, Ifit2, Phldb3, Lix1l, Serinc3, Sema4a, Aqp3, Tpst1, Cbarp, Rgma, Maged2, Tmem179, Ddr2,
Dusp7, Rassf1, Cotl1, Gdap1, Zc3hav1l, Mrpl57, Ccl25, Smpdl3b, Trpm6, Gpcpd1, Dnah2, Itpkb, Lbx2, Trip13, Nrg4, Bank1, Ca3, Yaf2, Tmem250, Wnt10b, Bmp2k, Jak3, Ctsc, Dglucy, Cd247,
Pcnx3, Bmx, Slc12a7, Gna15, Atp1a4, Iqce, Mab21l1, Rnf39, Pou3f1, Gapt, Lrrn4cl, Ttc36, Cd248, Rigi, Limd2, Epb41l4a, Pdpn, Dusp4, APOBEC3H, Slc67a2, Gpr34, Tekt1, Aif1l, Cdan1, Phldb1,
Crtc3, Tpbgl, Zfp574, Cbx2, Aldh1a3, Has3, Tor4a, Ldlrap1, Slc14a1, Map1a, Scap, Rhobtb2, Pcgf2, Fignl2, Foxs1, Dnm1, Jdp2, Igfbp5, Mfsd12, Vgll3, Adi1, Asic1, Ctxn3, Nfam1, Arhgap35,
Dpysl3, Nr2f2, Ndrg4, Ripor1, Parp14, Arhgef15, Bhlhe40, Slamf9, Fn3krp, Fam149a, Zscan12, Per3, Ppp1r16b, Tepsin, Clcn5, Actn3, Rnf139, Poli, Scamp5, Ccl2, Spns2, Dipk1a, Ulbp1, Themis2, Ankrd27,
Iffo2, Tap2, Irf2bp1, Pdgfa, Slc24a2, Rcor2, Ppp1r3d, ZNF597, Ngf, Dmrt2, Rffl, Osgin1, Aatk, Atp13a5, Adam33, Tmem150a, Cd180, Fcrla, Atmin, Crhr2, Ybx3, Dbp, Ca8, Tcf3, Snx30,
Slc16a13, Snai1, Rtn1, Timp4, Rps24, Myl4, Hivep3, Msx1, Zdhhc16, Ebf4, Nrros, Ets1, Zfp879, Tspan13, Naglu, Cfap68, St8sia4, Fbxo27, Irf1, Rnf213, Fam167a, Scarf1, Loxl1, Hacd4, Bahcc1,
Dleu7, Tonsl, Fam78a, Plekhd1, Tmem100, Mid1ip1, Blnk, Prrt2, Fbln2, Lsp1, SERF1B, Notch3, Psmb9, Itih6, Olfml1, Ildr2, Camsap3, Kcnj2, Scrn1, Cebpa, Tcf15, Trib2, Gne, Tmem106a, Fam53b,
Caskin2, Zfp367, P2ry13, Chp2, Zswim1, Stab1, Ddah2, Scx, Zkscan8, Rab2b, Lrrc32, Hpgds, Nxpe4, Klf3, Iglon5, Selp, Sfxn2, Gmfg, Clec5a, Myog, Kash5

Study: GSE169571
